MGS1153 Murine PGC1a KO gastroc age24mo v age10wk GSE52550
Mus musculus, Enrichr library SysMyo Muscle Gene Sets

Study: GSE52550
Set type: genes differentially expressed in disease samples or models against controls
Resource: http://sys-myo.rhcloud.com/

Up-regulated or higher (149):
- Hspb7 (heat shock protein family B (small) member 7)
- Sccpdh (saccharopine dehydrogenase (putative))
- Fut8 (fucosyltransferase 8)
- Syt9 (synaptotagmin IX)
- P4hb (prolyl 4-hydroxylase, beta polypeptide)
- Srxn1 (sulfiredoxin 1 homolog (S. cerevisiae))
- Ppp1r1a (protein phosphatase 1, regulatory inhibitor subunit 1A)
- Psmd4 (proteasome (prosome, macropain) 26S subunit, non-ATPase, 4)
- Htatip2 (HIV-1 Tat interactive protein 2)
- Sqstm1 (sequestosome 1)
- Musk (muscle, skeletal, receptor tyrosine kinase)
- Ankrd1 (ankyrin repeat domain 1)
- Nudt16 (nudix hydrolase 16)
- Myom3 (myomesin family, member 3)
- Cpne2 (copine II)
- Ctnnbl1 (catenin, beta like 1)
- Ftsj3 (FtsJ RNA 2'-O-methyltransferase 3)
- Nol12 (nucleolar protein 12)
- Ctxn3 (cortexin 3)
- Snrnp200 (small nuclear ribonucleoprotein 200 (U5))
- Kars1 (lysyl-tRNA synthetase 1)
- Pde7a (phosphodiesterase 7A)
- Gabarapl1 (GABA type A receptor associated protein like 1)
- Slc25a28 (solute carrier family 25, member 28)
- Hsd17b10 (hydroxysteroid (17-beta) dehydrogenase 10)
- Ccndbp1 (cyclin D-type binding-protein 1)
- Vac14 (Vac14 homolog (S. cerevisiae))
- Nucleolin (nucleolin multifunctional protein)
- Gnl2 (guanine nucleotide binding protein nucleolar 2)
- Plgrkt (plasminogen receptor, C-terminal lysine transmembrane protein)
- Tbcd (tubulin-specific chaperone d)
- Myh3 (myosin, heavy polypeptide 3, skeletal muscle, embryonic)
- Rhpn2 (rhophilin, Rho GTPase binding protein 2)
- Cyld (CYLD lysine 63 deubiquitinase)
- Prkd1 (protein kinase D1)
- Tnfrsf23 (tumor necrosis factor receptor superfamily, member 23)
- Spint2 (serine protease inhibitor, Kunitz type 2)
- Lcn2 (lipocalin 2)
- Ddx21 (DExD box helicase 21)
- Lrrcc1 (leucine rich repeat and coiled-coil domain containing 1)
- Tcta (T cell leukemia translocation altered gene)
- Rps15 (ribosomal protein S15)
- Otulin (OTU deubiquitinase with linear linkage specificity)
- Ddost (dolichyl-di-phosphooligosaccharide-protein glycotransferase)
- Hacl1 (2-hydroxyacyl-CoA lyase 1)
- Egf (epidermal growth factor)
- Mt2 (metallothionein 2)
- Ccdc181 (coiled-coil domain containing 181)
- Trafd1 (TRAF type zinc finger domain containing 1)
- Ltc4s (leukotriene C4 synthase)
- Eif3k (eukaryotic translation initiation factor 3, subunit K)
- Ociad2 (OCIA domain containing 2)
- Pnkp (polynucleotide kinase 3'- phosphatase)
- Flot1 (flotillin 1)
- Micu2 (mitochondrial calcium uptake 2)
- Dkk3 (dickkopf WNT signaling pathway inhibitor 3)
- Pomp (proteasome maturation protein)
- Ubxn8 (UBX domain protein 8)
- Med15 (mediator complex subunit 15)
- Shc4 (SHC (Src homology 2 domain containing) family, member 4)
- Amy1 (amylase 1, salivary)
- Clic4 (chloride intracellular channel 4)
- Eef1akmt1 (EEF1A alpha lysine methyltransferase 1)
- Rnh1 (ribonuclease/angiogenin inhibitor 1)
- Casq2 (calsequestrin 2)
- Zfp994 (zinc finger protein 994)
- Hivep3 (human immunodeficiency virus type I enhancer binding protein 3)
- Zscan26 (zinc finger and SCAN domain containing 26)
- Arxes2 (adipocyte-related X-chromosome expressed sequence 2)
- Use1 (unconventional SNARE in the ER 1 homolog (S. cerevisiae))
- Vwa5a (von Willebrand factor A domain containing 5A)
- Nol3 (nucleolar protein 3 (apoptosis repressor with CARD domain))
- Cidea (cell death-inducing DNA fragmentation factor, alpha subunit-like effector A)
- Csrp3 (cysteine and glycine-rich protein 3)
- Ssu72 (Ssu72 RNA polymerase II CTD phosphatase homolog (yeast))
- Kcnab1 (potassium voltage-gated channel, shaker-related subfamily, beta member 1)
- Ccn1 (cellular communication network factor 1)
- Hcfc1r1 (host cell factor C1 regulator 1 (XPO1-dependent))
- Ablim1 (actin-binding LIM protein 1)
- Tifa (TRAF-interacting protein with forkhead-associated domain)
- Chrna1 (cholinergic receptor nicotinic alpha 1 subunit)
- Ppa1 (pyrophosphatase (inorganic) 1)
- Lgmn (legumain)
- Rsl1d1 (ribosomal L1 domain containing 1)
- Tnip2 (TNFAIP3 interacting protein 2)
- Ighg2c (immunoglobulin heavy constant gamma 2C)
- Nbr1 (NBR1, autophagy cargo receptor)
- Slc12a4 (solute carrier family 12, member 4)
- Ppfibp1 (PTPRF interacting protein, binding protein 1 (liprin beta 1))
- Rb1 (RB transcriptional corepressor 1)
- Jchain (immunoglobulin joining chain)
- Gnal (guanine nucleotide binding protein, alpha stimulating, olfactory type)
- Pimreg (PICALM interacting mitotic regulator)
- Myf6 (myogenic factor 6)
- Gm13889 (predicted gene 13889)
- Wfikkn2 (WAP, follistatin/kazal, immunoglobulin, kunitz and netrin domain containing 2)
- Fbxo21 (F-box protein 21)
- Myl12a (myosin, light chain 12A, regulatory, non-sarcomeric)
- Npl (N-acetylneuraminate pyruvate lyase)
- Agpat2 (1-acylglycerol-3-phosphate O-acyltransferase 2)
- Pold4 (polymerase (DNA-directed), delta 4)
- Bkgd (beta-keto-L-gulonate decarboxylase)
- Aopep (aminopeptidase O)
- Hprt1 (hypoxanthine phosphoribosyltransferase 1)
- Postn (periostin, osteoblast specific factor)
- Rictor (RPTOR independent companion of MTOR, complex 2)
- Zfp52 (zinc finger protein 52)
- Hook1 (hook microtubule tethering protein 1)
- Ankrd2 (ankyrin repeat domain 2)
- Eef1b2 (eukaryotic translation elongation factor 1 beta 2)
- Rras (RAS oncogene related)
- Dnaja4 (DnaJ heat shock protein family (Hsp40) member A4)
- Lonp2 (lon peptidase 2, peroxisomal)
- Rab13 (RAB13, member RAS oncogene family)
- Zwint (ZW10 interactor)
- Gca (grancalcin)
- Spg21 (SPG21, maspardin)
- Gpx3 (glutathione peroxidase 3)
- Nipsnap3b (nipsnap homolog 3B)
- Hnrnph3 (heterogeneous nuclear ribonucleoprotein H3)
- Eif3c (eukaryotic translation initiation factor 3, subunit C)
- Mib1 (MIB E3 ubiquitin protein ligase 1)
- Psmb4 (proteasome (prosome, macropain) subunit, beta type 4)
- Zfp593os (Zfp593 opposite strand)
- Arpp19 (cAMP-regulated phosphoprotein 19)
- Rab11fip5 (RAB11 family interacting protein 5 (class I))
- Cfap36 (cilia and flagella associated protein 36)
- Usp14 (ubiquitin specific peptidase 14)
- Rrad (Ras-related associated with diabetes)
- Uvrag (UV radiation resistance associated gene)
- Cyfip2 (cytoplasmic FMR1 interacting protein 2)
- Cd68 (CD68 antigen)
- Mustn1 (musculoskeletal, embryonic nuclear protein 1)
- Psmd10 (proteasome (prosome, macropain) 26S subunit, non-ATPase, 10)
- Plekhb1 (pleckstrin homology domain containing B1)
- Dpyd (dihydropyrimidine dehydrogenase)
- Plin4 (perilipin 4)
- Tmem71 (transmembrane protein 71)
- Clec4d (C-type lectin domain family 4, member d)
- Rai14 (retinoic acid induced 14)
- Tekt1 (tektin 1)
- Slc15a4 (solute carrier family 15, member 4)
- Sik1 (salt inducible kinase 1)
- Sec63 (SEC63 homolog, protein translocation regulator)
- Ebna1bp2 (EBNA1 binding protein 2)
- Smyd2 (SET and MYND domain containing 2)
- Fez1 (fasciculation and elongation protein zeta 1)
- Mvp (major vault protein)
- Pck1 (phosphoenolpyruvate carboxykinase 1, cytosolic)
